WWP1
Homo sapiens, CM4AI KOLF21J CRISPRi Gene Perturbation Atlas, Harmonizome

Up-regulated genes (232):
ABHD1, ACAN, ACOX2, ADAM12, ADCY4, AK7, ANKFN1, ANKRD62, APBB1IP, AQP7, ARHGAP20, ARHGAP36, ARHGAP40, ARHGEF18, ARHGEF2, BANF2, BCL2L1, BDKRB1, BPIFB1, BRF2, C10orf67, C17orf113, C20orf203, C2CD4B, C2orf72,
C3orf22, C6orf118, C7, C8orf74, CALCA, CARD18, CASQ2, CCDC42, CCDC78, CCDC87, CCN5, CD34, CD6, CD68, CHRDL2, CHRM3, CIB4, CLDN22, CLEC20A, CLEC4G, COG7, COPE, CRHBP, CRTAC1, CTXN2,
CX3CL1, CXCL16, CXCL17, DCAF12L2, DCTN5, DEFB134, DIO1, DRICH1, EDN3, EID2, ENC1, EOMES, EPHB1, EPHB3, ERVFRD-1, ETV7, EVPL, FADS6, FBXO40, FCF1, FRMPD1, GALNTL5, GATA4, GBGT1, GJC2,
GLRA3, GOLGA6L4, GOLGB1, GPBAR1, GRIA2, GYPB, H2AC16, H3C14, HES3, HES4, HOMEZ, HTR6, IFI27, IFIT1B, IL17B, IL1R1, IL22RA1, IL23A, IL2RA, IL37, IZUMO1, JARID2, JUNB, KCND3, KRTAP13-4,
LARP4B, LGR5, LOXHD1, LRRC25, LY6G6C, MAG, MAGED4, MAP2K7, MFAP5, MGP, MINDY4B, MLN, MMS22L, MROH6, MSANTD1, MSR1, MTA2, MTX3, MYBPC1, MYH7B, NAIP, NELL1, NOL3, NOVA2, NPIPA6,
NTRK2, NUMA1, NUTM2B, OCM, OPALIN, OR2AT4, OR2T8, OR4D1, OR5H14, ORAI2, OXER1, PARP10, PAX2, PCDHB10, PCDHGA11, PDIA2, PDPR, PEX6, PHOX2A, PI16, PIGR, PIK3R6, PLA1A, PLA2G10, PLA2G4E,
PLCZ1, PNMA3, POTEJ, PRRC2A, PSMD13, PSTPIP1, PTCD1, PTCRA, PURB, R3HCC1L, RAD21L1, RBL2, RHO, RLN3, ROBO4, RRP9, RTL5, RTL9, RWDD2A, S100B, SCARF1, SCG2, SCN3A, SCNN1G, SHCBP1L,
SIAH3, SLC22A24, SLC25A45, SLC38A3, SLC7A14, SLITRK1, SMIM43, SMIM5, SMLR1, SOWAHB, SOWAHC, SP7, SPATA9, SPHK1, SPI1, SPINT3, SPP2, STRC, TAF7L, TARBP2, TBC1D28, TBX10, TCEAL4, TEX101, TEX46,
TEX48, TIMD4, TLCD4, TLK1, TMEM130, TMEM40, TRIM49, TSLIG2, TSPAN32, TSSK6, TXNDC2, UBE2QL1, UBE2U, UPB1, UROC1, VCPIP1, VPS33B, VSIR, VTCN1, WNT3A, XCL1, XPNPEP2, ZAP70, ZBTB16, ZFP69B,
ZFP92, ZMYND12, ZNF442, ZNF512B, ZNF530, ZNF703, ZNF843
